Organism: Homo sapiens
Source: Enrichr library RNAseq Automatic GEO Signatures Human
Set type: genes differentially expressed between conditions of a GEO RNA-seq study

Up-regulated or higher (250):
AC006042.8 AC007041.2 AC009286.1 AC010086.1 AC097374.2 AC108039.1 AC145212.2 ACY3 ADAM20 ADH6 AGAP9 AKT1 AL354822.1 AL513523.1 AL513523.2 AL592183.1 ALG14 ANOS2P ANXA9 ARL17A ARVCF ATP6V1C2 AXL B4GALT2 BCORP1
BMS1P2 C3orf70 CABLES1 CADM1 CAPN15 CARM1 CASKP1 CCDC60 CD180 CD1D CDA CDY4P CEND1 CH17-5A7.1 CHAD CHRNB3 CLDN11 CLU COL6A3 COL9A3 CPSF1 CRABP2 CRLF2 CRMP1 CSF1R
CSNK1G2P1 CSRP2 CST6 CTD-2114J12.1 CTD-2192J16.17 CTD-2192J16.22 CTD-2369P2.12 CTD-2651B20.4 CXCR2P1 DDX3Y DDX43 DHRS9 DNLZ DOCK1 DPPA2P1 DPPA4 DUSP3 DUX4L37 EBLN2 EEF1DP2 EHBP1L1 EIF1AY EPDR1 ERAP2 FCGR2A
FCRL4 FHIT FNTAP2 FOXK2 FPR3 FRG1BP FRG1CP FRG1DP FRG1JP GATD3 GLB1L2 GNG11 GNRH1 GOLGA8H GPAT2 GPRC5C GRIN2A GRK6P1 GSDME GUSBP3 GYG2P1 HCK HERC2 HGF HK3
HLA-DQA1 HLA-DRB1 HLA-DRB4 HMOX1 HORMAD1 HSD3B7 HSPA12A IFI30 IGHV3-74 IGHV4-31 IGKJ1 IGKV1-17 IGKV1D-17 IGKV2D-18 IGLC6 IGLV2-14 IGLV2-5 IGLV3-1 IGLV3-16 INKA1 INSL4 INSR ITGA8 ITGA9 ITGAX
KCNJ2 KCNJ3 KDM5D LCN2 LHFPL4 LHX3 LILRA2 LILRB2 LIMS2 LIPH LOC102724560 LPAR4 LPCAT2 MAFB MARVELD2 MBD3 MEIKIN MGST1 MICE MPIG6B MS4A6A MTCO1P12 MTCO3P11 MTND4P12 MXRA7
MYO5B NEDD4L NHSL1 NIP7P3 NLGN4Y NRN1L NUTM2B OAF OVOS2P PLA2G4B PMS2P2 PRKY PRPH2 PTGES3P1 PWP2 PYY2 RAB12 RASAL2 RFTN2 RNASE4 RNASE6 RP1-228P16.1 RP1-37M3.8 RP11-146B14.1 RP11-159D12.5
RP11-295P22.2 RP11-361M10.3 RP11-43D4.2 RP11-454F8.2 RP11-647O20.1 RP11-667M19.1 RP11-78H18.2 RP11-903H12.5 RP4-569D19.5 RP4-814D15.2 RPL31P11 RPL5P34 RPL7P49 RPL9 RPS14P4 RPS17P13 RPS4Y1 RPS4Y2 RPS6KA6 RSKR SCN1B SCRIB SCX SELENOP SH3GLB2
SHISA3 SIGLEC14 SLC11A1 SLC12A7 SLC25A34 SLC25A39P1 SLC28A2 SLC68A2P SLC7A7 SLITRK4 SMPDL3A SPRED1 SRPK3 STAB1 STAC3 SULT1A1 SULT1A2 SYCP2 SYVN1 TBC1D8 TBKBP1 TECTA TEKT4 TGIF2P1 TIMCCP1
TLR7 TMEM40 TMEM81 TMPRSS15 TMSB4Y TP53 TRGV5 TRIM28 TSKS TUBB2B TUBBP5 TXLNGY UPK3BL1 USP40 USP9Y UTY VCAN VENTX VPREB1 ZBTB7C ZFP57 ZFY ZNF215 ZNF695 ZNF710

Down-regulated or lower (250):
ABCB1 AC108938.5 AC208162.1 AC225828.1 AC241377.1 AC241585.1 AC254847.1 ADAM12 ADAM23 ADAMTS10 ADGRV1 ADRB2 AKR1C6P AKR1C7P AP001258.5 ARL4A ARL4C ASAH2B ASIC1 ASTE1 ATG9B ATP5MC2P4 B3GNT8 BHLHE40 BMAL1
C16orf46 C9orf43 CA5B CACYBPP1 CAGE1 CALCB CATSPERZ CBR3 CCDC144NL CCDC184 CCNT1 CCSER2 CD99P1 CDC50B CDH8 CFH CFL1P1 CFL2 CH17-478G19.2 CH507-9B2.3 CH507-9B2.5 CHIC1 CHMP1B CIMAP1C CLIC5
CLUHP3 COL5A3 COLQ CRY1 CTD-2192J16.20 CXorf38 CYB561 DAB1 DCAF16 DDX20 DKK3 DNAAF11 DNAAF2 DNAJC27 DRC11 DRC8 DUSP1 DUSP16 DXO DYNLT3 EFHC2 ENO2 ESPN ETV3 FAHD2CP
FAM131B FAM169A FAM236A FEZ1 FOS FUT9 FXYD7 G3BP2 GABARAPL1 GALNT11 GATA3 GJA3 GLIS3 GLTPD2 GOLT1A GPR180 GRB7 H4C16 HERPUD2 HKDC1 HOOK1 HPCAL4 HPSE2 IDS IGFBP3
IGSF9B IL23R IQCH IRAK1BP1 IRGM JAKMIP2 KCNAB3 KDM5C KDM6A KIAA1217 KICS2 KIF5C KIRREL3 KLF6 KLHL28 KLHL32 KRTAP16-1 LDLRAD4 LETM2 LINC02693 LIPN LIPT2 LLNLR-285B5.1 LMNA LRRC23
LRRC8D LYSMD4 MADCAM1 MAPRE2 MAPRE3 MATCAP2 MATN1 MDGA1 ME3 MEST MID2 MLF1 MMP21 MMP28 MMP9 MOAP1 MPP2 MYADM MYBL1 NANOS3 NAP1L5 NBPF1 NEK11 NELL2 NKPD1
NLRP6 NMNAT2 NPIPB11 NR3C2 NR5A2 NRG2 NSG1 OBSCN-AS1 OPTN P2RY14 PACRG PBX4 PCSK1N PDE3B PDZD4 PHLDA1 PHLDB2 PHLDB3 PIGA POC1B-GALNT4 PPP1R15B PRKX PRRG2 PRSS22 PRXL2C
PTGER4 PTGR2 PTMAP4 RAB19 RAP2C RFX1 RGS1 RGS9BP RORC RP11-167N4.4 RP11-434D2.9 RP11-619A10.1 RP11-756P10.3 RP11-927P21.5 RP3-477M7.5 RPL12P18 RTKN2 SDR42E2 SESN1 SH3YL1 SLC18A2 SLC2A7 SLC35E4 SLC4A10 SLC7A4
SNRPCP13 SNRPCP9 SP6 SPATA2 SPEF2 SPOCK2 STAM STARD10 SYTL2 TCEAL2 TCEAL3 TCEAL4 TENM4 TNFAIP3 TRAF6 TRGJP2 TRGV11 TSC22D3 TSNAXIP1 TSPAN15 TSPYL4 TTC23L TXLNG UBE2Q2P16 VCPKMT
WARS2 WDR86 WNT1 WNT10A WNT7A XXBAC-B562F10.12 YPEL5 ZAN ZBTB16 ZBTB33 ZFP28 ZFX ZIK1 ZNF134 ZNF248 ZNF250 ZNF394 ZNF540 ZNF573 ZNF596 ZNF709 ZNF831 ZRSR2 ZSCAN23 ZZZ3

Gene set: Sorted Natural Secondary Denv GSE145307 1
Study: GSE145307
